CPC005 MCF7 6H-pepstatin a-10.0
Homo sapiens, Enrichr library LINCS L1000 Chem Pert

Set type: genes differentially expressed after treatment with a drug or compound
Resource: https://clue.io/

Up-regulated or higher (14):
AMZ2 ANKRD12 AQP1 ATP8B4 AURKA CASKIN2 CD81 CDKN2A CLN3 COPZ2 EP300 FBXO11 MYCBP TFEB

Down-regulated or lower (10):
ADRB3, AFF1, APBA1, CHEK1, DHRS2, FUBP1, GMNN, HOXA10, HTR5A, POLE2
